Gene set: CPC006 HA1E 24H-BRD-A41451487-160.0
Species: Homo sapiens
Database: Enrichr library LINCS L1000 Chem Pert
Set type: genes differentially expressed after treatment with a drug or compound
Resource: https://clue.io/

Up-regulated or higher (139):
ADAMTS7, ADCYAP1, ADRA1A, AGGF1, AHCYL2, AMT, AMZ2, ANP32A, AP2S1, APEH, ARHGEF3, ASB4, ASPN, ASRGL1, ATP2B2, ATP5F1D, BBX, BCL6, BEX4, BSPRY, C5, CALM3, CASP1, CBX3, CC2D1A,
CCL25, CCT8, CDH3, CDHR1, CDR2L, CFH, CHMP4A, CLCN7, CMAS, CNTNAP2, COL1A1, COL4A3, CPOX, CRKL, CTF1, CYP46A1, CZIB, DCAF10, DDT, DDX28, DGAT1, DGKG, DICER1, DIXDC1, DLEC1,
DMD, DPM2, DPYSL3, DR1, DTNB, DVL1, EDA, EIF5B, ENDOU, ERLIN1, EZH1, FAM234B, FBXL6, FNBP1, FOSL2, FOXRED2, FSCN1, GADD45A, GATA2, GLRA3, GSC2, H3C11, HADH, HFE, HIGD1B,
HIGD2A, HINT1, HNF4G, HSP90B1, HSPH1, IGHM, IL6ST, IMPG1, IRS1, KAZALD1, KCNK1, KDM5B, KERA, KIF5C, KLHL26, KLK8, KRT5, LIMCH1, LMO4, MACF1, MBNL1, MELK, MIS18A, MLNR, MPC2,
MVB12B, NFATC3, NOS3, NPAS1, NPM1, NR0B1, NR0B2, NR3C1, NREP, NUP62, OTULINL, PCNA, PHGDH, PKP3, POU5F1P4, PPP6C, PSMB5, PTGES, RBMS1, RFC2, RFPL2, RFX1, SMC1A, TAF4, TBC1D1,
TCP10L, TFPI, TKFC, TLL2, TRAP1, UBE2C, UBE3B, URI1, VWA7, WASHC3, YIF1B, ZNF586, ZWILCH, ZWINT

Down-regulated or lower (300):
ABCC3, ABCF2, ABHD5, ABI2, ACAA2, ACAT2, ACSBG1, ACTR5, ADAM5, ADGRE3, ADM, ADO, ADRB2, ADSS2, AGXT, AHNAK, AICDA, AK4, AKR1C3, AKT1, AKTIP, ALDH18A1, ALDH6A1, ANKRD13C-DT, ANKRD2,
ANKRD49, ANXA2P3, AP3D1, AP4S1, APAF1, APBA3, APC2, APPBP2, ARHGAP33, ARHGDIB, ARHGEF16, ARID5B, ARL1, ASAP2, ASB1, ATF4, ATP5MJ, ATP5PD, ATP6V1D, ATP8A1, B9D2, BABAM2, BAHD1, BAIAP3, BBIP1,
BBLN, BBS4, BCAR3, BCKDHB, BCLAF1, BECN1, BIRC7, BLCAP, BLVRA, BOP1, BRD3, BTN3A1, C14orf93, C1orf116, C2CD2, CACNB1, CACNG2, CADM4, CALM1, CALR, CAP2, CCDC92, CCL18, CCL22, CCNC,
CCND2, CCZ1, CD1E, CD28, CD40, CD47, CD53, CD55, CD7, CD84, CD86, CDC14A, CDC16, CDC25A, CDC5L, CDK2, CDKL5, CDKN2D, CEACAM7, CEBPD, CHD7, CHL1, CHML, CHRNA4, CHRNE,
CLCA1, CLEC5A, CLTB, CMA1, CMAHP, CMPK1, CNOT4, CNOT7, COA1, COCH, COL4A3, COL4A6, COLGALT2, COPB2, COPE, COPZ1, CPNE3, CPNE6, CPSF7, CRYBB1, CSPG4, CTRL, CYP2A7, DAXX, DCK,
DDX3X, DEGS1, DEK, DHRS7B, DHX34, DHX9, DMPK, DNAH3, DNAJC9, DOCK6, DOK4, DPT, DRD1, DTNA, DUSP3, DUSP4, DYRK1B, DYRK4, EFNA4, EGFR, EGOT, EIF3M, ELAVL1, ELAVL4, ELMO1,
ELOC, EMC9, EMCN, EPB41L4B, EPS8L2, ERBB2, ERG28, ESRRA, ETF1, EVA1B, EVX1, EYA2, FADS3, FBN2, FDPS, FERMT2, FGFR1, FLAD1, FLT1, FNDC4, FOXJ1, FST, FTSJ1, FUBP1, FXR1,
FXR2, GAB2, GABPB1-IT1, GAD2, GALE, GALNT1, GATA3, GATA4, GET1, GFRA3, GGA1, GJA8, GMNN, GNAI3, GNL3L, GOLPH3, GORASP2, GPATCH3, GPLD1, GPRASP3, GRB10, GRK3, GRM5, GRN, GTF2A1,
GTF2E1, GUSBP11, GZMH, H2BC5, HAND2, HBB, HEBP1, HERC5, HESX1, HGF, HLA-DOA, HLF, HLTF, HMGCS1, HOXC5, HROB, HTRA2, IDH3G, IGF2R, IGFALS, IHH, IKBKB, IL1A, INKA2, JMJD7,
KDSR, KIFBP, KIR2DS5, KYAT3, LHCGR, LRRC41, LSR, LYRM1, MAPKAPK2, MAPKBP1, MEF2C, MYL9, NAV2, NFIL3, NIBAN1, NKAPD1, NOS2, NOTCH2, NPEPL1, NPR2, NR1H2, NT5DC2, NUP133, ODR4, OXCT1,
OXSM, P4HA2, PDE4DIP, PHKG2, PIGB, PLA2G15, POP4, PPFIBP2, PPIA, PSMG1, PTGER4, PTK2, PTPN1, PTPN21, RAB27A, RAB4A, RADX, RALB, RBMXL2, REEP4, RPA1, RPN1, RREB1, RSU1, SATB1,
SHB, SIRAL2, SKP1, SLC5A6, SLC75A1, SNX6, ST3GAL5, STAT5B, STX4, SZRD1, TCAF1, TEAD3, TGFBR2, TIMELESS, TIMM17B, TJP1, TMED10, TOR1A, TP53BP1, TRIM2, TWF2, TXNL4B, WASF3, WIPI1, XBP1
